# OVOL1 KO MOUSE GSE55071 CREEDSID GENE 2560 DOWN

Organism: Mus musculus (genes given as human orthologs)
Source: ChEA3 benchmark signatures
Content: genes that go down after a single transcription factor is knocked out, knocked down or overexpressed (GEO study)

Genes (291):
ABCA12, ACOT2, ACP3, ACTA2, ACTN4, ADM, AIF1L, ALDH18A1, ALDH7A1, ALOX12B, ANGPTL2, ANXA11, ANXA3, ANXA5, ANXA9, APLP2, APOE, ARHGDIB, ARIH1, ARL1, ASNS, ATP5MC1, ATP6V1A, BASP1, BEX3,
CALD1, CALU, CAP1, CAPN2, CAV1, CAVIN3, CCN1, CCN2, CCND1, CD68, CD81, CDSN, CHAC1, CKAP4, CKMT1A, CLDN6, CLIC3, CNN1, CNN2, CNN3, CORO1B, CPA4, CPM, CRCT1, CTH,
CTSL, CTSZ, DCUN1D3, DDIT3, DDIT4, DDX3Y, DGKA, DHRS1, DSC3, DUSP14, EDEM1, EFEMP1, EFNA3, EHD2, EIF6, EPGN, EPN3, EPRS1, ERMP1, ERO1A, EZR, F2RL2, F3, FADS3, FAH,
FDPS, FHL1, FHL2, FKBP9, FN1, FSCN1, FUCA2, GABARAPL1, GABRP, GADD45A, GADD45B, GARS1, GCLC, GHITM, GLRX, GOT1, GPR137B, GPRC5A, GSDMA, GSTP1, HERPUD1, HEXA, HMOX1, HRNR, HSP90B1,
HSPA5, HSPA9, HTRA1, HYOU1, IARS1, IGFBP2, IGFBP7, IL1A, IL36RN, INHBA, IRAK3, ITGA3, ITGB1, KCNK1, KDM5D, KLK7, KPRP, KRT18, KRT23, KRT7, KRT8, KRT80, KRTCAP2, LAMC2, LCE1C,
LCE1E, LCN2, LDLR, LEPROTL1, LGALS9, LGALSL, LHFPL6, LIPG, LITAF, LMAN1, LRRN4CL, LSS, LYNX1, LYPD5, MAL, MAP1LC3B, MAP6, MAPK13, MAPK3, MAPK6, MIEN1, MORN4, MOXD1, MR1, MSN,
MTHFD2, MVB12A, MYL9, MYO1D, NABP2, NAPA, NARS1, NCCRP1, NDEL1, NDRG1, NDRG2, NDUFS8, NECAP2, NFE2L1, NIBAN1, NIPAL4, NIT1, NPPB, NT5DC2, NT5E, NUPR1, OLFM2, OSER1, OSTC, OTUB2,
P2RX2, PAPSS2, PARVA, PAWR, PCK2, PCYOX1, PDIA4, PGAP2, PHF10, PHGDH, PHLDA1, PHYHD1, PI4K2A, PIK3C2A, PIM1, PKP1, PLA2G4A, PLAUR, PLCXD1, PLIN2, PLK3, PLS3, PMAIP1, PORCN, PPDPF,
PRDX6, PRND, PRNP, PRSS8, PSAP, PSAPL1, PSAT1, PSPH, PTGS2, RAB10, RAB7A, RALB, RARS1, REEP6, RHBDD1, RHOG, RMND5B, RNASE1, RNASEK, RNF141, RNF223, RNF39, RNY3, ROCK2, RPL11,
RPL18, RPS19, RPS29, RRAS, RSU1, SAT1, SCPEP1, SDF2L1, SEC61A1, SEL1L, SEMA3C, SEMA7A, SH3BGRL, SIKE1, SIRT2, SLC25A1, SLC25A48, SLC31A2, SLC39A10, SLC3A2, SLC48A1, SLC6A14, SLC6A9, SLC7A3, SLC7A5,
SLCO2A1, SMDT1, SMPDL3A, SNCG, SNORD57, SPPL2A, SPRR1B, SPRR2D, SPRR2E, SPRR2F, SPRR2G, SRM, SRPRA, SSR3, STARD5, STS, STX6, TAGLN, TCEAL9, TECR, TERC, TEX264, TGFA, TGM1, THBS1,
TIGIT, TMEM126A, TMEM43, TMPRSS11E, TMSB10, TNC, TOB1, TREX2, TRIB3, TRNP1, UBL3, WFDC2, YARS1, YIF1B, ZFAND2A, ZFAND6
